Set: AE-39-DG66_1uM (part 1 of 2)
Species: Homo sapiens
Database: Harmonizome dataset NIBR DRUG-seq U2OS MoA Box Gene Expression Profiles
Description: Dose=1uM, (E)-3-[4-[[2-(5-fluoro-1H-indol-3-yl)ethylamino]methyl]phenyl]-N-hydroxyprop-2-enamide, Histone Deacetylase (HDAC) Inhibitors targeting HDAC9, HDAC5, HDAC7, HDAC8, HDAC11, HDAC10 (Novartis, 11035592)
Link: https://pubchem.ncbi.nlm.nih.gov/compound/11035592
Set type: drug perturbation
Association: gene-drug perturbation associations by differential expression of gene following drug perturbation
Measurement: gene expression by RNA-seq

Increased expression (1214):
CYP4F2, MT1E, IRGM, MT1X, SLC25A21, TIMP1, DHRS2, ISG15, NEFH, PLK5, GAST, EEF1D, CYP4F3, CLU, MMP13, HBA2, PRDX1, RPL3L, PLIN5, RPL28, DNAJB1, ATP6V0B, MMP10, TMPRSS9, POLR2L,
CCN2, ATP1B2, NOSIP, RPS5, DISP3, MT2A, STMN4, PHLDA2, PRR20G, DYNLL2, SQSTM1, MICA, RPL35, GSTP1, NXF1, MSRB1, ELOB, EGFL7, RPS18, JPT1, ZNHIT1, HBA1, UNCX, ASMTL, NPPC,
UPP1, MT3, ZNRD2, CSF3, GPX4, CHGA, TNFSF9, DNAH3, SREBF1, SERPINE1, BAIAP2, SHD, RPL37, BLVRB, RPL8, ATG101, VGF, PIKFYVE, SMPD3, TMEM205, MAP2K3, CKB, C11orf86, PAEP, FTCD,
RNF138, RPL18A, CPA4, IFI30, PLK3, EIF4A3, RPL36, RPS15, RPLP2, TRIM15, UBA52, ARC, HPCAL1, NDUFB10, MT1H, HSPA1A, RPL38, FRG2, OSER1, RNASEH2A, DCXR, FAM89B, RPL11, IFT22, DNAI1,
SEC14L5, MRPL55, RRM2, SDC4, PIM3, TUBB2B, AVPI1, SERTAD1, RPL18, PRPH2, SNRNP25, NANS, FLNC, SF3B5, GADD45B, RPL19, GNB1L, RHOB, METRNL, EGR4, SCRT1, UBB, TUBB2A, SRXN1, RPS10,
MKNK2, CHST8, PARP16, DUSP12, CALY, ATG4B, ACOT7, TCN2, ARL14, RPS2, CBX4, CRYM, GOLGA7B, SYNGR2, C19orf81, DEF8, TUBA4A, OAZ1, SIRT7, HDAC5, BOLA2B, RAB3A, RPL32, CCDC85B, TTC9B,
RNASE7, NAA38, PUSL1, GRN, HRH3, TPO, MT1G, HS3ST6, CYP1A1, PLCD1, ANTKMT, ELOF1, BIRC3, DDIT3, SNRPD2, NR4A1, DUSP2, ARID5A, IER3, TUBB4B, SUPT5H, AAMDC, NDUFV1, RPS9, PNPLA2,
NFKBIE, HES6, PGP, CIB1, TUSC2, POLR3H, CARD19, ANGPTL6, HLA-DMB, LRWD1, MAPT, ARL4D, EHD1, RSPH1, CCS, COX4I1, PMM1, SELENOM, EPHB3, A1BG, ADRM1, MT1F, TXNIP, PTPN1, RRAD,
CARHSP1, GM2A, RNF114, PHOSPHO1, CHRNB2, THEM6, CXCL8, GABRD, POLR2F, MRPL10, CCL20, ASB6, SURF1, CAMKV, GRHL1, XIRP1, HMOX2, OTOP2, ATOX1, SYN1, ATP5MC3, CGREF1, YKT6, COL26A1, KLF2,
TENT5B, MFGE8, CSRNP1, UBL5, TFIP11, SLC66A2, ARFGAP1, IL11, MAPK8IP2, MYL12A, CDPF1, TMEM198, UQCRC1, SBSN, LOC112694756, IZUMO4, AAK1, ARRDC4, GPAA1, PLEC, CIAO2B, AREG, IER2, RPL15, TRIM9,
CPLX1, PLIN3, PCID2, GDE1, MRPL13, HLA-DMA, KLC3, PPY, PCSK1N, RPS19, FOS, MCRIP1, RAB24, CTSB, CYSRT1, COPE, SYP, AQP3, MRPL41, RPL29, SLC2A3, TPRN, C11orf96, ROGDI, TGFB1,
ATG2A, RPL4, DUSP5, NGFR, FSCN1, ZNF669, EZR, CLEC11A, ZMYND19, SYT5, AKR1B15, TMEM256, GSTT2, RPL26, TACC1, IPO13, CRTAC1, COX5B, ATP6V0D1, RPS21, MMACHC, CHPF, RGS16, GAL3ST1, NDUFS7,
TJP3, HMGCS1, HID1, NTMT1, AMDHD2, SSR4, CALN1, TIMP2, BIK, SLC39A3, ZMAT4, RHBDD2, MOB2, SUN1, ETV7, PLAUR, EIF3K, EXOSC4, CCND3, ZFP36, NAA10, MDH2, APEH, MAFF, P4HB,
GRB2, MICALL2, ATP5F1D, PLA2G15, RUVBL2, MCL1, CRLF1, SNN, SNAP29, CYTH4, RPL23, PI3, MED29, POP7, RBBP6, ETFB, ROPN1L, ATP6V0C, EDF1, KATNB1, APLP2, PIH1D1, GMNN, CHST12, GCAT,
CEP131, ACTN2, CSRP1, UBE2S, INSIG1, COX6A1, REEP6, IRF8, JMJD6, MAFK, SNAI1, IMPDH2, LMNA, RND1, NDUFA11, MIDN, RSL24D1, MAP1LC3B, EIF3L, SLC25A4, VDAC2, EMC3, SCYL1, CRISPLD2, ALAS1,
CBR1, SPTAN1, DRC9, PTH2, HPCAL4, TECR, MAP1LC3B2, RPS27, TBCC, DAD1, EXTL3, ING1, RPL7A, ACAA1, SHBG, SOD2, PRDX5, SPSB2, CIAO1, ARG2, SNX8, SNAPC4, MTMR14, RPL10A, STC1,
DPCD, RAB3C, MAST3, BBS12, PIGH, STAP2, ARHGAP9, BOP1, CLEC4A, AFMID, MIGA2, AURKAIP1, CHTF18, SAT2, ACOT2, ITGAX, GALK1, CRK, ATF3, FXYD1, RACK1, RPS28, TMC8, SLC52A2, TXNDC17,
ALAD, ZCCHC17, NDRG1, SOWAHC, PRKCG, CHAC1, NDUFV3, ZFP90, ZFYVE27, EFNA3, RGS3, CHLSN, PAG1, DNAJC12, CDC37, NR4A3, PLAT, SPPL2A, ZKSCAN1, BRMS1L, SNAI3, CNN1, TMEM145, POLR2H, SIGIRR,
PPP1R3C, TPPP, PRADC1, EHD4, CEBPB, EIF3C, PGF, EBNA1BP2, CDC20, SNCB, ADAMTS17, MRPL40, CACNA1G, FBH1, DGAT1, NDUFA2, NDUFB9, PTPRH, DAPK3, CD320, LYPD3, APRT, SMARCD2, PHKG2, RALY,
SCO2, SWI5, TUFT1, RNF181, RPL37A, LPCAT3, EIF1AD, KLHL21, ADCK5, RPL35A, RNF223, RPS25, TENT5C, MAX, METTL23, PREB, SERPINB1, DUSP18, ABTB1, GGCX, UBXN1, GCDH, SPATA33, TNFRSF12A, MUC5AC,
FXYD7, PPP1R1A, DRAP1, CDKN1C, VWCE, PEX16, LRRC23, RYR2, ZNF593, RPUSD1, UBL7, TMBIM6, PSME2, RPL27, ORMDL2, HAP1, POLR2J3, TMEM120B, NLRP1, ASL, USB1, CEP19, ZNHIT2, SLC25A19, IGSF8,
RIMKLA, TOR1AIP2, PPM1J, DCTN3, OLIG2, UBALD2, PDCD11, TMEM141, TSEN54, ID4, ERN1, SELENOO, KCTD5, CYB5R1, PLEKHF1, TPSB2, IQUB, FAM53C, BRAT1, HMGA1, GPS2, SMIM29, ABAT, SHANK3, TMEM52,
TNFRSF9, ZFYVE1, C19orf38, TNFRSF10B, VASN, COX6B1, UBN1, RPS11, TUBB3, INTS5, FBL, GPAT4, CTNNBL1, SYVN1, TMEM160, RNF126, GPR3, DSE, RUNDC3A, EMD, LHFPL3, LPIN1, EMC6, ETHE1, GGA1,
DUSP7, MPV17L2, OASL, FAHD2B, ANKRD1, INPP5K, TAF10, HEXIM1, RPL5, KHK, PKD1, CD55, ENKD1, C2CD2L, R3HCC1, MSX2, ACOT1, HES7, NUDT22, RNF24, TMEM184B, DAGLB, WRAP53, EIF4EBP2, TOM1L2,
SLC25A44, CDC34, NQO2, UFD1, RPL36AL, SPSB3, RPS16, IFI27, WSCD1, PDRG1, DNAL1, NDUFA3, IDH3A, ETV5, COXFA4L3, PPP3CA, DNAJC5G, C11orf24, NOMO2, PCMT1, SLC17A7, RAB5IF, PSMB3, CDC42EP2, CHCHD7,
B3GAT3, CD40, SLC6A8, BAIAP3, GNG7, TMEM179B, TRAF4, STX1A, ALDOC, CTU2, SPANXN3, GNA11, MANF, ALKBH5, TK1, CARS2, COL5A3, TRIM27, IL23A, SUFU, LCMT1, SERTAD2, NFIL3, PER1, PAOX,
DFFA, SLC9A1, STAT3, SIRT2, C19orf53, KCNQ2, PLEKHB2, EMC9, SCN4A, SLC16A3, CBFA2T2, ZNF222, ARPC5L, LSR, WHRN, EDC4, FAU, ZNF324, CAPN5, PSMD3, CD82, SKI, FLCN, TOR1B, SLC25A39,
BBC3, VAMP1, ZC3H10, MXD4, TSPYL2, DLGAP2, KIAA0513, SUPT6H, PLEKHH2, CBX8, UROS, ERCC2, TPRG1L, OXLD1, ELF3, ZNF280A, CHMP1B, BCAS4, ZFAND2A, C19orf73, SDHAF1, OTOA, ETNK2, TMEM200B, HAGH,
TMEM86A, OLFM1, LMBR1, ESS2, FBXL15, FLAD1, MALSU1, TRIB1, EEPD1, PLEKHO2, CKMT1A, TOMM20, GDF11, SURF2, AFTPH, B3GNT2, NIT1, MOCS3, PHETA1, RNASEH2C, UTS2B, STUB1, ARID3B, PYY, MRNIP,
SDF2L1, RTF1, SMTNL2, MAP1S, ICAM3, SCAND1, ZNF557, TALDO1, SNAPC2, PI4K2A, PDHA1, HMGXB3, TMEM120A, INTS1, CBX7, TRPT1, NATD1, SIRT4, FRG2C, HS6ST1, SNX11, ACHE, NKD1, CXXC1, TUFM,
TMEM41A, HSPA1B, ZSWIM5, CHD4, LIN37, TBC1D13, TMEM177, FLYWCH1, COL18A1, METRN, JUND, SPATA2, SLC35E4, TMEM201, CTAG1A, TTYH2, YIF1B, PACSIN2, NDUFB7, FKBPL, PFDN5, BCL2L12, MYO9B, GFOD1, ATP6V1D,
YIF1A, SAR1A, GAPDH, TMOD1, RPS3, ZNF114, CNNM4, POLR1E, YWHAB, CRELD2, SLC25A25, PPP1R2, PSMG3, TPI1, MFSD12, PPP1R13B, DPM1, ZNF581, LRRC46, EPAS1, TEDC2, SEC11C, LMTK3, FCHO1, DNHD1,
MTSS1, LGALS3, MYLIP, LMF2, BRD2, HEMK2, DHPS, SERTAD3, RPS26, POLR2J, ZDHHC11B, RHOF, ZBTB42, RIBC1, NEFL, CABIN1, LYSMD4, GPX3, RECQL4, MCAT, ABCA7, GNL1, EIF3H, LMTK2, CDK2AP2,
SLC26A6, UNC45A, CCDC13, RRP9, RNF40, NFS1, RBM38, PTTG1IP, MAPK8IP1, CLK3, RELL2, MAL2, VRK3, NDUFC2, TUBGCP6, WIPF2, MRPL36, CCDC9, IFT27, RPAIN, DENND3, GMFG, BUD23, RTBDN, FAM222A,
OTUD3, OPTN, TBC1D10A, NCAM1, BUD31, GCNA, MARK3, FAM8A1, UNC5B, TPT1, HBEGF, PPP2R5B, ZC3H12A, RAET1G, SLX1B, CDK5R2, TMEM190, HLA-E, PRR5-ARHGAP8, ZBTB48, ALDH3A2, JMJD4, SNU13, SOCS3, TULP3,
LSMEM1, MRPS34, IRF3, SORT1, ZNF471, ORMDL3, MTHFR, BORCS6, ACAP1, EHBP1L1, SESN2, LENG1, TANGO2, BCAP31, SBF1, CALCOCO1, SPATA2L, ZNF546, CTSV, ZDHHC3, C1QL1, RASA4, RFPL4A, RAB5C, AURKC,
MAMSTR, DLGAP3, LMTK1, FAM43A, TMEM115, STX10, POLR3K, KRT17, WNT9A, AGRN, ACSBG1, PARD6A, GNAI2, UNC13A, GMCL1, AKAP8L, B4GALT5, MAP3K14, DHDH, MOGAT1, ERRFI1, COQ8A, C22orf23, CLPTM1, BCL10,
CCDC134, CD22, KRTAP2-3, CDKN2D, SLC1A4, STMN3, VAT1, OCEL1, SLX4, FAM117A, CALCOCO2, CISH, TRAFD1, MAFA, HDAC3, PTCD1, TIGD3, TOB1, EXT1, EDA, POMGNT2, MMP15, PCYOX1, CKS2, CDH15,
KREMEN2, TAOK3, RMC1, TUBB4A, AP5Z1, CREB3L4, SMAP2, HSP90AA1, PSMA5, NKIRAS2, NKD2, RHPN1, ESRRA, TRMT112, RFPL4AL1, RARA, CREG1, SUOX, AGFG2, DNAAF3, ACSL3, THAP4, UNC5D, RPS15A, BAMBI,
AP1B1, SAP18, SEMA3G, CD3D, MORN2, ZNF778, CCDC157, INF2, CCDC28B, SPATC1L, WIPI2, NDUFA8, MAP3K3, MYZAP, IFT122, STX5, FAM229B, ACYP2, FOXO1, TXNL4A, TINAGL1, ZER1, NOC2L, PLLP, MRPS17,
ADCY9, FCHSD1, DDX49, LMCD1, RRAGC, IQCE, SEMA6C, NPRL2, PSMD2, PLEKHH3, TBC1D20, WDR54, KIF3B, ARHGAP26, SHB, VPS16, AOC3, SH3GL3, CSKMT, FSTL4, HIF1AN, RPA3, SLC7A6OS, GDAP1L1, PISD,
YTHDF1, INKA1, ZFP41, SCG2, TMC6, PBX4, GDPD1, RNASET2, SLCO4A1, HTRA2, KCNN1, ECHS1, ACSS2, BIN3, PTCH2, SRRT, DHRS7B, CLSTN1, ESRRB, GPANK1, PTRH1, THAP9, STARD4, CELF5, ZCCHC24,
FHOD1, RELT, AMN1, GIPC1, RASGRP2, ULK1, TRIM26, LRRC14, RPS6KA1, ENTPD8, ZDHHC24, PRKD2, MECR, SLC39A4, SOCS4, AP2A1, KATNBL1, MS4A15, PPM1N, DNM2, PFDN6, PSMB4, TCF15, MTG2, SH3GL2,
PSMD4, ABCB1, PRPF6, POFUT2, TRIM35, TMCC2, CPNE9, PRMT2IP, C3, KLF16, CLBA1, CLSTN3, TNFAIP3, GDF15, GYS1, FN3KRP, PIP5K1C, LHX5, DGAT2, ZMAT5, RALGPS1, CD83, GIT1, RNF31, KIFC2,
ADRB2, ZNF829, N4BP3, MED9, JUN, BSG, INTS11, FARP2, ZMYND10, LRRC59, BAK1, GEMIN7, ALKBH7, LRFN3, TFB1M, SACK1G, UBL4A, EGR1, PGM2L1, MFSD2B, KATNA1, DGCR6L, PIK3R3, MCOLN1, VPS37B,
DACT3, FLYWCH2, SPOP, FOXK2, PMAIP1, POP5, SLC22A1, POLD4, EFNA4, GTPBP3, USP20, ODF2, RASD2, CTTN, CXorf38, IDI1, ERC2, HLA-F, TOLLIP, EPOR, C1orf226, FGFR4, EIF4A2, ARID4A, TMEM59L,
GALR2, SLC35A2, AHRR, SLC8B1, SPAG4, HOXA5, STAT1, COL6A1, GOLT1A, AKAP13, SLC38A12, ADPRHL1, HTR3A, ZNF7, CAPN10, POU4F3, INTS3, CYSTM1, FAM174C, MAP3K8, ISG20, RNF145, MYT1, BMERB1, SPG7,
MAVS, RPS24, BAD, LUZP1, HABP4, OAZ2, FAM124A, GALNT10, TRIM24, SH3PXD2B, AKR1C3, IRF1, YPEL3, GALNT8, PMPCA, GRK5, NSMF, ANKRD29, LRRFIP1, CCDC170, ZNF510, RNF216, DISP1, FBXO31, ACADS,
ZNF90, TMEM151A, MAP3K9, GBA2, MEF2B, CYLD, PPTC7, ENTR1, CDK5, COX5A, BRINP1, PSME1, FLNB, RAB36

Decreased expression (2097):
NNMT, TRIP6, SERPINH1, CLPTM1L, DTYMK, PDLIM1, CMTM3, HDGF, TUBA1B, AP1M2, TYMS, TMSB4X, PCLO, TPM1, CRYAB, PCBD1, CDK4, ATN1, FSTL1, TUBB, FHL2, EDN2, LSM7, ANP32B, PSMB5,
HAPLN1, S100A10, HRNR, BIRC5, ADI1, STMN1, CSDE1, RAB34, AMIGO2, LOXL1, SUMO2, TFDP1, COMT, CCDC80, CTSC, HNRNPD, CENPM, HSPB1, KCNN4, LOXL4, KRT81, GNAS, ANXA10, SPARC, NUPR1,
NEK6, TGFB1I1, CAPN2, TXNRD2, SYNPO, PHF19, FUCA2, CAV1, MFAP2, KRT75, MTCH1, PFDN1, COMMD7, AURKA, LARP6, MAGED1, AXL, UBE2C, FOXD1, RAN, KRT80, CKAP4, BEX3, ALDH3B1, GNB1,
SPAG5, RHOBTB3, HDAC7, NDUFAF8, SDC1, SCARA3, SRI, MSANTD3, PACSIN3, CNN3, PTMA, FIS1, BRK1, TUBA1C, ARID1A, MDK, TSPO, KLK6, IRAK1, IL18, RBP1, LRRC41, EVA1A, GSDMD, TAGLN,
CCND1, MAGED4B, S100A2, SYDE1, RBM3, KEAP1, RAB32, SPATS2L, HMGB2, HDDC2, ERH, PARVA, FRMD6, CHRAC1, SNX5, ANXA8L1, TUBB6, TRIM16, PMF1-BGLAP, TXNDC5, NUCKS1, CDCA3, MTA3, SHISA5, MRPS7,
DDB2, CMBL, COL16A1, IFITM2, ANXA2, CRTAP, JTB, CSE1L, C1orf198, TRPM2, UBE2E3, QPRT, NSD2, MAGEA8, GTF2IRD1, IRS1, SERTAD4, RNF103-CHMP3, PDLIM2, COMMD4, ITGB5, CDK2AP1, ARPC1B, CCDC102A, TPM4,
DDX17, FXYD6-FXYD2, CENPF, UCK2, HDGFL3, PKN1, FJX1, NCS1, ARHGEF40, ANAPC16, RHNO1, CCND2, CKS1B, TPGS2, UBTF, CIAO2A, KCNMA1, MAGED2, ZXDB, EIF4G2, VIM, XRCC6, COL1A1, YBX3, PHLDA3,
RBX1, UNC13D, GTF3C6, RANBP1, PEF1, REPIN1, DNPH1, SMIM10L1, TRIOBP, HOMER3, KCTD15, ZNF580, MICOS10, LAYN, S100A11, KIF4A, KCNJ3, SUN3, SMARCB1, BAX, CCDC50, CCNB2, CHD3, TCP11L1, C22orf39,
ITPA, MINDY4, SCRN1, SERPINB6, C1orf53, SYTL1, PFN1, KPNB1, SSRP1, NCF2, DYSF, HNRNPA2B1, ANXA1, ACKR3, RNF7, VRK2, NPM1, PHLDB1, HNRNPC, MCM3, PFN2, RPL22L1, USP5, NEDD8, SEPHS1,
APEX1, TNFRSF1A, RCN1, HSP90AB1, RPS27L, RAB15, CTDSPL, SIRPA, TCEAL4, MICALL1, PSAT1, AK5, LTAP1, PXMP2, ERG28, CNDP2, JPT2, HNRNPAB, TRIR, SNRPC, TYW3, ADGRE5, STOML2, TOP2A, LYPD1,
IAH1, HMGB1, ACTR3, TGFBI, TP53I3, MOV10, HSPB8, PGM1, EIF6, IGF1R, FEN1, SGCB, TMEM123, HAX1, PRR5L, SUGCT, NAP1L1, CCNG1, HIGD2A, DEK, SCD, SNX17, SMYD2, ID3, CTSL,
CAMK1, SPATS2, F2R, FAM114A1, YWHAQ, TRIO, GXYLT2, SPG21, TMED4, ACTN1, PLEKHJ1, CUEDC1, GSDME, NME4, BOD1, MID1IP1, URGCP-MRPS24, CFH, JADE1, CCT5, MCM5, NDUFS3, PCBP1, TGFB2, MARVELD1,
CDK6, GPX8, THY1, TZMP1, MISP, CALB2, BID, QSER1, TOMM22, SLTM, DHRS4, NDST1, TNS3, PCLAF, MBOAT7, CSDC2, TRIM56, TACC3, FST, IFITM3, OST4, MAP1B, HNRNPH3, NBDY, CD151,
YBX1, AKIP1, TLE5, AEBP1, GSTO2, HSPD1, RRP36, PLP2, CALM2, RNASEH1, SHMT2, NDUFC1, CCDC9B, SEPTIN8, SYCP2, SSH3, SMG9, PLAC8, MSI2, SELENOH, CTPS1, MMP24, ITGAE, TIMCC, NQO1,
SLC35D2, BABAM1, P3H4, NUP62, TNNT2, SPAG7, TTF2, MRPL9, VOPP1, HNRNPK, CHCHD5, COX8A, RCC1L, FOXF2, DDX60L, COL8A1, DMAC1, PPP1R14B, IGFBP7, MELK, PIGW, TLCD3A, FADS2, TMEM45A, MTHFD1L,
BABAM2, MTHFD2, NREP, C12orf57, BAG2, ZBED11, SRPX, KCTD14, CLMB, YDJC, CDKN2C, FAM111A, TMEM98, BMP4, PDCD5, UQCC2, SDR39U1, CC2D2A, PFDN4, RFLNB, PDIA6, GPC1, SLC39A1, PCBP4, DBN1,
FOXM1, UGP2, USP22, RNPEP, TSPAN31, CAPZA1, SET, FGF1, HNRNPUL1, DNAJC8, NSD1, MRPS16, NAE1, IQSEC2, SMAGP, CDCA5, NFYC, CBX3, SEPTIN11, SF3B3, TRIM58, YWHAE, MEPCE, NT5C, PARD6G,
TMEM101, HINT1, ZCCHC3, TLN1, SPRYD4, COPZ1, LRIG3, ILF3, PSORS1C1, FAM171A1, FAM219B, DDX54, PEA15, SZRD1, MGAT4B, SDC2, MTHFD1, LIMS1, NCSTN, RIPOR1, PSMB8, ANXA11, FKBP9, TUSC1, CUL4A
